Set: CPC006 VCAP 24H-akti-1/2-9.1
Species: Homo sapiens
Database: Enrichr library LINCS L1000 Chem Pert
Set type: genes differentially expressed after treatment with a drug or compound
Resource: https://clue.io/

Up-regulated or higher (74):
PDK3, CLCNKB, ADAMTS8, DICER1, PARM1, AKAP13, DEFB1, ARHGAP28, MMP2, C6orf47, ETF1, UCP3, IL16, RPAIN, ALDH3B1, INF2, ALG12, ING1, DCAF11, PRKCI, GCLC, GHR, BATF, CBFA2T2, CDKN2D,
OAT, GALNT1, AKT1, CNPY3, ARID4B, DSG2, CHRDL1, TMEM165, INO80B, TGFB2, CRAT, IL17RB, GPR135, PRG4, CFAP45, ITGBL1, COLGALT2, LIMCH1, NUDT9, PPP1CA, PRL, DLGAP4, TAX1BP1, GNB5, KCNJ5,
NAXD, COCH, CD8B, ADAP1, CLCN7, ZWINT, IGF1R, TANK, AASS, CACYBP, KDM4A, LMO4, CBLL1, OSBPL7, ABL1, NOTCH1, CRADD, NPHP4, NR4A3, GPER1, SMARCA4, EP400, KERA, XK

Down-regulated or lower (63):
- ENPP1 (ectonucleotide pyrophosphatase/phosphodiesterase 1)
- SMC4 (structural maintenance of chromosomes 4)
- ST3GAL5 (ST3 beta-galactoside alpha-2,3-sialyltransferase 5)
- TMEM230 (transmembrane protein 230)
- TIMM17B (translocase of inner mitochondrial membrane 17B)
- CIB2 (calcium and integrin binding family member 2)
- ZSCAN16 (zinc finger and SCAN domain containing 16)
- ESS2 (ess-2 spliceosome associated protein)
- IL1B (interleukin 1 beta)
- EGFR (epidermal growth factor receptor)
- RETREG2 (reticulophagy regulator family member 2)
- DDX28 (DEAD-box helicase 28)
- YJU2 (YJU2 splicing factor homolog)
- BAHD1 (bromo adjacent homology domain containing 1)
- TOR1A (torsin family 1 member A)
- ZSCAN12 (zinc finger and SCAN domain containing 12)
- GABRG2 (gamma-aminobutyric acid type A receptor subunit gamma2)
- MYL9 (myosin light chain 9)
- EXTL1 (exostosin like glycosyltransferase 1)
- ERG (ETS transcription factor ERG)
- CELA2B (chymotrypsin like elastase 2B)
- B4GALT7 (beta-1,4-galactosyltransferase 7)
- FBLN5 (fibulin 5)
- ASXL1 (ASXL transcriptional regulator 1)
- TRAM2 (translocation associated membrane protein 2)
- CDC14B (cell division cycle 14B)
- NOLC1 (nucleolar and coiled-body phosphoprotein 1)
- STAT5B (signal transducer and activator of transcription 5B)
- KIF14 (kinesin family member 14)
- ABHD2 (abhydrolase domain containing 2, acylglycerol lipase)
- LYRM1 (LYR motif containing 1)
- MTNAP1 (mitochondrial nucleoid associated protein 1)
- ZYX (zyxin)
- PIP4K2B (phosphatidylinositol-5-phosphate 4-kinase type 2 beta)
- APMAP (adipocyte plasma membrane associated protein)
- ANK3 (ankyrin 3)
- AKR1C1 (aldo-keto reductase family 1 member C1)
- ZZEF1 (zinc finger ZZ-type and EF-hand domain containing 1)
- DAXX (death domain associated protein)
- HLA-DRA (major histocompatibility complex, class II, DR alpha)
- BMP5 (bone morphogenetic protein 5)
- OXCT1 (3-oxoacid CoA-transferase 1)
- PSME2 (proteasome activator subunit 2)
- EPX (eosinophil peroxidase)
- KIFBP (kinesin family binding protein)
- UBE3B (ubiquitin protein ligase E3B)
- BOP1 (BOP1 ribosomal biogenesis factor)
- ADRB2 (adrenoceptor beta 2)
- TGFBR2 (transforming growth factor beta receptor 2)
- CD68 (CD68 molecule)
- UFM1 (ubiquitin fold modifier 1)
- EFCAB14 (EF-hand calcium binding domain 14)
- CNOT4 (CCR4-NOT transcription complex subunit 4)
- CDC14A (cell division cycle 14A)
- EED (embryonic ectoderm development)
- CIAO3 (cytosolic iron-sulfur assembly component 3)
- HCG4B (HLA complex group 4B)
- HLA-DMA (major histocompatibility complex, class II, DM alpha)
- CD86 (CD86 molecule)
- LAGE3 (L antigen family member 3)
- ANKRD36BP2 (ankyrin repeat domain 36B pseudogene 2)
- ZMIZ1 (zinc finger MIZ-type containing 1)
- DUSP3 (dual specificity phosphatase 3)
